CPC008 VCAP 6H-ncgc00010428-03-10.0
Homo sapiens, Enrichr library LINCS L1000 Chem Pert

Set type: genes differentially expressed after treatment with a drug or compound
Resource: https://clue.io/

Up-regulated or higher (20):
- PTK2B (protein tyrosine kinase 2 beta)
- STAMBP (STAM binding protein)
- CRBN (cereblon)
- ADCY2 (adenylate cyclase 2)
- GADD45A (growth arrest and DNA damage inducible alpha)
- BABAM2 (BRISC and BRCA1 A complex member 2)
- CDC45 (cell division cycle 45)
- JPT2 (Jupiter microtubule associated homolog 2)
- TLR4 (toll like receptor 4)
- SMNDC1 (survival motor neuron domain containing 1)
- ALDOB (aldolase, fructose-bisphosphate B)
- HOXD3 (homeobox D3)
- CREB1 (cAMP responsive element binding protein 1)
- PSMB10 (proteasome 20S subunit beta 10)
- PLCB3 (phospholipase C beta 3)
- ACTL8 (actin like 8)
- ASS1 (argininosuccinate synthase 1)
- ZNF451 (zinc finger protein 451)
- APOE (apolipoprotein E)
- AGK (acylglycerol kinase)

Down-regulated or lower (27):
- AK2 (adenylate kinase 2)
- APBA3 (amyloid beta precursor protein binding family A member 3)
- ARNT2 (aryl hydrocarbon receptor nuclear translocator 2)
- ASAP2 (ArfGAP with SH3 domain, ankyrin repeat and PH domain 2)
- BATF (basic leucine zipper ATF-like transcription factor)
- CAST (calpastatin)
- CCND2 (cyclin D2)
- CTRB2 (chymotrypsinogen B2)
- DHX38 (DEAH-box helicase 38)
- DPT (dermatopontin)
- DSG2 (desmoglein 2)
- ESR1 (estrogen receptor 1)
- FLT1 (fms related receptor tyrosine kinase 1)
- GMDS (GDP-mannose 4,6-dehydratase)
- IDUA (alpha-L-iduronidase)
- IL17RC (interleukin 17 receptor C)
- IL6ST (interleukin 6 cytokine family signal transducer)
- ITSN1 (intersectin 1)
- NRG1 (neuregulin 1)
- OLFML2B (olfactomedin like 2B)
- PSG3 (pregnancy specific beta-1-glycoprotein 3)
- PTPRJ (protein tyrosine phosphatase receptor type J)
- SMYD3 (SET and MYND domain containing 3)
- TADA3 (transcriptional adaptor 3)
- TRAM2 (translocation associated membrane protein 2)
- TXNL4B (thioredoxin like 4B)
- ZNF83 (zinc finger protein 83)
